# LJP006 MCF7 24H-canertinib-3.33

Organism: Homo sapiens
Source: Enrichr library LINCS L1000 Chem Pert
Set type: genes differentially expressed after treatment with a drug or compound
Resource: https://clue.io/

Up-regulated or higher (46):
ABCC5, ACP5, ALDOC, AQP3, BTG1, C1orf115, CBR3, CCL18, CEACAM6, COMT, CXCR4, DNAJC12, FGFR2, GPER1, GREM1, GSTA1, H1-2, H2AZ2, H2BC5, H2BC8, HOXC6, HTATIP2, IER3, IFI27, IFI6,
IFIT1, ISG15, ITPRID2, KYNU, MUC4, MVP, MXI1, NEU1, OAS1, PAN2, PDZK1IP1, PODXL, RAP1GAP, RARRES1, REEP1, RFX5, RNASE1, SCGB1D2, SCGB2A2, SGK1, TMT1A

Down-regulated or lower (37):
GJA1, EREG, HLA-DQA1, CD36, SPP1, RRS1, SNX7, CKAP4, IL1RN, PTGER4, PLA2G2A, IGKC, G0S2, GBP1, ADRB2, CDC42, SLC5A6, ITM2A, EFEMP1, CILP, KRT14, INPP4B, CD200, RGS2, CHI3L1,
PLBD1, EIF5A, ACTG2, CST7, CCND2, FABP4, LRRC17, NIBAN1, TAGLN, CX3CR1, STAT3, FAS
